Gene list: CPC006 WSUDLCL2 6H-BRD-K37865504-10.0
Species: Homo sapiens
Database: Enrichr library LINCS L1000 Chem Pert
Set type: genes differentially expressed after treatment with a drug or compound
Resource: https://clue.io/

Up-regulated or higher (47):
- ABCD3 (ATP binding cassette subfamily D member 3)
- ADCYAP1 (adenylate cyclase activating polypeptide 1)
- ADD3 (adducin 3)
- ADH5 (alcohol dehydrogenase 5 (class III), chi polypeptide)
- AGL (amylo-alpha-1,6-glucosidase and 4-alpha-glucanotransferase)
- AK2 (adenylate kinase 2)
- ALDH18A1 (aldehyde dehydrogenase 18 family member A1)
- ALDH9A1 (aldehyde dehydrogenase 9 family member A1)
- ALDOA (aldolase, fructose-bisphosphate A)
- AMACR (alpha-methylacyl-CoA racemase)
- ANKRA2 (ankyrin repeat family A member 2)
- ANKRD2 (ankyrin repeat domain 2)
- ASCL1 (achaete-scute family bHLH transcription factor 1)
- ATP6V0A1 (ATPase H+ transporting V0 subunit a1)
- AURKA (aurora kinase A)
- CBLL1 (Cbl proto-oncogene like 1)
- CD163 (CD163 molecule)
- CD24 (CD24 molecule)
- CDK13 (cyclin dependent kinase 13)
- CEP104 (centrosomal protein 104)
- CFH (complement factor H)
- CLEC16A (C-type lectin domain containing 16A)
- CLEC1B (C-type lectin domain family 1 member B)
- CNOT4 (CCR4-NOT transcription complex subunit 4)
- DTL (denticleless E3 ubiquitin protein ligase adapter)
- EN1 (engrailed homeobox 1)
- EPHA3 (EPH receptor A3)
- EPHX2 (epoxide hydrolase 2)
- ERG (ETS transcription factor ERG)
- GABBR2 (gamma-aminobutyric acid type B receptor subunit 2)
- IFNA2 (interferon alpha 2)
- IL17RC (interleukin 17 receptor C)
- KLK8 (kallikrein related peptidase 8)
- LOC1720
- MELK (maternal embryonic leucine zipper kinase)
- MIF (macrophage migration inhibitory factor)
- MVB12B (multivesicular body subunit 12B)
- NEU2 (neuraminidase 2)
- NPRL3 (NPR3 like, GATOR1 complex subunit)
- NRG1 (neuregulin 1)
- POLG2 (DNA polymerase gamma 2, accessory subunit)
- QKI (QKI, KH domain containing RNA binding)
- RNMT (RNA guanine-7 methyltransferase)
- TRAPPC3 (trafficking protein particle complex subunit 3)
- TRIM13 (tripartite motif containing 13)
- USP14 (ubiquitin specific peptidase 14)
- WASHC3 (WASH complex subunit 3)

Down-regulated or lower (72):
- NPC1 (NPC intracellular cholesterol transporter 1)
- NQO2 (N-ribosyldihydronicotinamide:quinone dehydrogenase 2)
- ZSCAN2 (zinc finger and SCAN domain containing 2)
- IKBKE (inhibitor of nuclear factor kappa B kinase subunit epsilon)
- DDAH1 (dimethylarginine dimethylaminohydrolase 1)
- BEX4 (brain expressed X-linked 4)
- APOE (apolipoprotein E)
- ATP2C1 (ATPase secretory pathway Ca2+ transporting 1)
- IGFBP2 (insulin like growth factor binding protein 2)
- SPINK2 (serine peptidase inhibitor Kazal type 2)
- FANCI (FA complementation group I)
- ALX3 (ALX homeobox 3)
- HYOU1 (hypoxia up-regulated 1)
- ATP7A (ATPase copper transporting alpha)
- SLC29A1 (solute carrier family 29 member 1 (Augustine blood group))
- EIF3H (eukaryotic translation initiation factor 3 subunit H)
- HDAC6 (histone deacetylase 6)
- HMGCS1 (3-hydroxy-3-methylglutaryl-CoA synthase 1)
- USP7 (ubiquitin specific peptidase 7)
- CREB3L1 (cAMP responsive element binding protein 3 like 1)
- CNNM3 (cyclin and CBS domain divalent metal cation transport mediator 3)
- PLSCR2 (phospholipid scramblase 2)
- CFLAR (CASP8 and FADD like apoptosis regulator)
- RADX (RPA1 related single stranded DNA binding protein, X-linked)
- DNAH9 (dynein axonemal heavy chain 9)
- ANK3 (ankyrin 3)
- SERPINB13 (serpin family B member 13)
- TJP1 (tight junction protein 1)
- CACNB1 (calcium voltage-gated channel auxiliary subunit beta 1)
- SQLE (squalene epoxidase)
- RTN2 (reticulon 2)
- CEP164 (centrosomal protein 164)
- IGFBP1 (insulin like growth factor binding protein 1)
- GYG2 (glycogenin 2)
- HDGFL3 (HDGF like 3)
- GDI2 (GDP dissociation inhibitor 2)
- DDX31 (DEAD-box helicase 31)
- PRX (periaxin)
- HCG4B (HLA complex group 4B)
- ACOT7 (acyl-CoA thioesterase 7)
- PPP1R14B (protein phosphatase 1 regulatory inhibitor subunit 14B)
- ACKR1 (atypical chemokine receptor 1 (Duffy blood group))
- BICD2 (BICD cargo adaptor 2)
- LDB3 (LIM domain binding 3)
- APOOL (apolipoprotein O like)
- CYP3A43 (cytochrome P450 family 3 subfamily A member 43)
- CA4 (carbonic anhydrase 4)
- FAM20B (FAM20B glycosaminoglycan xylosylkinase)
- PDIA6 (protein disulfide isomerase family A member 6)
- IPO13 (importin 13)
- TARBP1 (tRNA guanosine 2 -O-methyltransferase TARBP1)
- NALF2 (NALCN channel auxiliary factor 2)
- RPA1 (replication protein A1)
- EDEM2 (ER degradation enhancing alpha-mannosidase like protein 2)
- ADRA1A (adrenoceptor alpha 1A)
- ALCAM (activated leukocyte cell adhesion molecule)
- GATA2 (GATA binding protein 2)
- DDR1 (discoidin domain receptor tyrosine kinase 1)
- TCF12 (transcription factor 12)
- IGSF3 (immunoglobulin superfamily member 3)
- SRC (SRC proto-oncogene, non-receptor tyrosine kinase)
- ATG9A (autophagy related 9A)
- ZSCAN18 (zinc finger and SCAN domain containing 18)
- AGGF1 (angiogenic factor with G-patch and FHA domains 1)
- CACYBP (calcyclin binding protein)
- RREB1 (ras responsive element binding protein 1)
- BBIP1 (BBSome interacting protein 1)
- CEP290 (centrosomal protein 290)
- IKBKB (inhibitor of nuclear factor kappa B kinase subunit beta)
- ATXN2L (ataxin 2 like)
- KLHL22 (kelch like family member 22)
- TLE1 (TLE family member 1, transcriptional corepressor)
